Organism: Homo sapiens
Source: Harmonizome dataset LINCS L1000 CMAP Signatures of Differentially Expressed Genes for Small Molecules
Set type: small molecule perturbation
Association: gene-small molecule associations by differential expression of gene following small molecule perturbation
Measurement: gene expression by L1000 assay

Increased expression (52):
PAN2, OPN3, TCEAL9, RGS1, CD99, HMGCR, LSS, NID2, 1060P11.3, IDI1, ACAT2, EIF5A, MYO1D, ABHD4, PAICS, CTSK, EBP, SQSTM1, GAS1, ARHGEF40, TMEM97, ASS1, NEAT1, ACSL3, ELOVL6,
FADS2, MFAP5, SCGB2A2, FDFT1, CPT1A, DHRS2, S100A14, GNAS, SQLE, SUV39H1, PDZD2, HMGCS1, CYP51A1, FTH1, DHCR24, ERG28, FASN, CHMP4A, DHCR7, FADS1, MSMO1, SPINK2, HMOX1, REEP1, AREG,
MAN1A1, SCD

Decreased expression (32):
AIM2, ANXA10, AUTS2, BASP1, CNPY3, CST7, CTSG, ELANE, ENC1, ID1, ID3, IDO1, IER3, IL7R, KCTD12, MET, MS4A3, NAV3, P3H2, PLBD1, PRTN3, RCAN1, RNASE2, RNASE3, S100A12,
S100A9, SLC75A1, SLPI, SPRY2, TLR4, TNFSF10, ZBTB18

Gene list: BRD-A94413429_-666_HEPG2_6.0_h_10.0_um
